Gene list: LJP005 HCC515 24H-TGX-221-0.37
Species: Homo sapiens
Database: Enrichr library LINCS L1000 Chem Pert
Set type: genes differentially expressed after treatment with a drug or compound
Resource: https://clue.io/

Up-regulated or higher (63):
APOD, MX1, HOPX, IFIT1, SEL1L3, IFI6, ESR1, CD74, EMP2, EPHX1, MAOA, WFS1, TNNC1, TRIM22, HSPA1A, FTH1, S100A8, PRSS8, CYP4B1, PLXND1, SLC1A1, SCNN1A, MT1E, AOX1, PEX11A,
HLA-DPA1, NUPR1, AKR1C2, SELENOP, IL1R1, AKR1C1, FGG, RNASE1, GLUL, EFNA1, ALCAM, NQO1, BID, ANO10, TNS3, DKK3, PPP1R3C, TSPAN7, H2BC8, TCF4, H1-2, MT1F, RETREG1, TTC39A, ZNF589,
HLA-DRA, GJA1, TMSB15A, IKBKB, ISG15, NEB, HSPB8, SNCA, CTSB, SCGB1D2, UGDH, AKR1C3, TNFSF10

Down-regulated or lower (25):
- AHNAK2 (AHNAK nucleoprotein 2)
- ALDH1A3 (aldehyde dehydrogenase 1 family member A3)
- ANXA10 (annexin A10)
- ARL4C (ARF like GTPase 4C)
- CXCL1 (C-X-C motif chemokine ligand 1)
- CXCL11 (C-X-C motif chemokine ligand 11)
- CXCL8 (C-X-C motif chemokine ligand 8)
- DUSP6 (dual specificity phosphatase 6)
- FABP4 (fatty acid binding protein 4)
- FABP5 (fatty acid binding protein 5)
- FOSL1 (FOS like 1, AP-1 transcription factor subunit)
- GBP1 (guanylate binding protein 1)
- IER3 (immediate early response 3)
- IKZF1 (IKAROS family zinc finger 1)
- MTCL1 (microtubule crosslinking factor 1)
- PHLDA1 (pleckstrin homology like domain family A member 1)
- PMP22 (peripheral myelin protein 22)
- PPARG (peroxisome proliferator activated receptor gamma)
- PSPH (phosphoserine phosphatase)
- S100A2 (S100 calcium binding protein A2)
- TESC (tescalcin)
- TFF1 (trefoil factor 1)
- TIAM1 (TIAM Rac1 associated GEF 1)
- TNC (tenascin C)
- TRBC1 (T cell receptor beta constant 1)
